Silenced gene: MTIF3
Species: Homo sapiens
Database: CM4AI KOLF21J CRISPRi Gene Perturbation Atlas, Harmonizome

Up-regulated genes (217):
EID2, REEP1, SEMG1, BICD1, ITGB2, PLA2G12B, TPPP, C6orf120, SAA4, NSG2, FAM186A, RNF26, GGACT, NHLRC4, VPS53, KLRK1, FOXP3, GOLGA8N, GOLGA6L4, CD5L, VAX1, LOXL4, ASCL3, VDR, TPTE,
F10, EPHA5, DMRTC1, SHISA3, NT5DC4, HAMP, CXorf38, FAM131C, NPIPA8, DPEP2NB, CCDC27, HHLA2, SPMIP3, ARL15, SLF1, SOWAHB, KLHL21, SPMIP11, PASD1, CRACD, TATDN2, GPRC5D, OR5A1, GLUL, ARHGDIG,
WNT10A, GPR35, RHOD, DMAP1, SH3TC1, TDP1, GBA3, CLDN22, KRT15, KCNN4, ISLR, HES2, KLRF1, SLC6A18, SDHB, ZNF441, NIPAL4, CCR6, NCAPG2, NOP2, XIRP2, TJAP1, TMEM276, PLA2G12A, KLK5,
DSC2, NOG, COL6A5, LCA5L, FPR2, C17orf113, C1orf162, TNNI2, CD300LF, JAML, IZUMO4, TTC9B, ICAM5, CHTF8, SLITRK1, CMKLR2, CFAP99, ZNF132, N4BP2L2, TMPRSS13, GCKR, RRP9, OR8D4, FAM9B, TANGO6,
TP53RK, ANXA10, CXCL13, ECM1, PTGFR, SAMD11, C6orf163, CER1, CDC42EP4, LY6S, TMEM156, ERLIN2, NYX, ACR, SRPK3, DAPK1, OR51I2, ING1, PRRT1B, PPP2R2B, WDR49, CLEC14A, PPP1R14C, CISH, HTRA4,
LGALS4, SLC6A13, PODN, ITIH2, PITX3, NR0B1, CDH17, TMEM270, DPH6, LGI1, GOLGA8T, TMEM259, FGF9, LINC02798, SF3B2, SOST, PKHD1L1, ECM2, CHRD, C2orf66, PHYKPL, LY6G6D, ISLR2, SORCS2, PNLIPRP1,
TSC2, MYOM2, SLC25A24, ANKS4B, ANKRD62, PSMF1, SH3BP4, FZD5, HMGCLL1, APBA1, NR1H4, CACTIN, SOX30, C8orf48, DESI2, SNX6, VAV1, PEBP4, SPAG8, OR2T8, KCNC2, PHGR1, CHGB, APOC2, SLC7A4,
SLX1A, IRS1, ERVFRD-1, USP9X, CFAP73, CETP, CDH10, SMG8, ISL1, LOX, CHKB, PLPP4, DUSP29, TRPM8, NEK4, GRXCR2, SIX2, SYBU, SFTPD, MATR3, MTARC1, MYBL1, LOC124903233, SOX7, SPATA25,
PCDHGA7, PAGE2B, SPATA3, TG, CPLX3, SPATA4, NLRP2, GAD1, RAPH1, ZNF668, AMN, NECTIN4, RTP3, MOS, HMGCS2, TBC1D28, SLC6A12
